# Psap hypomorphic prosaposin deficiency mouse GSE8307 sample 2503

Organism: Mus musculus
Source: Enrichr library Gene Perturbations from GEO
Set type: genes differentially expressed after knockdown, knockout, mutation or overexpression of the named gene
Resource: http://www.ncbi.nlm.nih.gov/geo/

Up-regulated or higher (206):
Rpl13a, Rps26, Marcksl1, AY036118, Dync1h1, Csrnp2, Vim, Actg1, Slc3a2, Rnf187, Crmp1, Rpl38, Col3a1, Tubb3, Atp5f1d, Cfl1, Rpl23a, Rpl4, Maged1, Grina, Tuba4a, Rpl24, Dhx30, Slc22a17, Rpl39,
Pgls, Gm16374, Gm3892, Eif5a, Acat2, Calr, Psmc3, Pik3r4, Eef1a2, Eef2, Bag6, Tex10, Mfge8, Atp6v0c, Pgd, Rps8, Erdr1x, Gm8225, Uqcrc1, Rps19, Sqstm1, Rplp1, Pomc, Actb, Gm4076,
Abhd14a, Zfp428, Rbfox3, Fasn, Pcdh8, Tmem130, Snap47, Tox2, Gm5805, Rhob, Slc12a5, LOC100503055, Cs, Hba-a2, H2ac23, Syn1, Rps5, Gdi1, Wasf1, Ptms, Atp6ap1, Gapdh, Psmb5, Pcdhb9, Nnat,
Psmb7, Uba1, Grn, Irs1, Utp4, Rpl28, Fth1, Rapgef2, Pltp, Tuba1b, Nfix, Tuba1a, Atp1a3, Crip2, Rps2, Tkt, Tubb5, G6pdx, Aplp1, Ubb-ps, Eif3c, Wdr82, Klhdc3, Capns1, Gprasp1,
Uba52, Hspa8, Fat1, Stmn3, Tpi1, Igsf21, Bsg, Tubb4a, Scg3, Clk1, Rps15, Csf1r, Ubc, Rplp0, Eno1b, Hspa5, St8sia2, Hnrnpu, Pfn1, Eif4g1, Aldoa, Pfkm, Basp1, Ndufv1, Rps29,
Fau, Dpysl3, P4hb, Wdr6, Rps28, Nicol1, Ppib, Eif3f, Tpt1, Eif3d, Sptan1, Tmem132a, Ptgds, Fscn1, Rps6-ps4, Ppp2r1a, Cltc, Rsrp1, Pcbp1, Reln, Bcan, Tubb2b, Lgals1, Ncdn, Hbb-b1,
Rplp2, Stxbp1, Gpi1, Magee1, Gm11702, Rpl3, Fdps, Eef1a1, Tbcb, Rpl35, Prdm8, Tubb2a-ps2, Hsp90ab1, Podxl2, Ap2m1, Prpf8, Ppia, Tecr, Acot7, Cry2, Rpl7a, Rpl18a, Hk1, Srsf4, Rpl13,
Rpl37a, Ndufa13, Vcp, Mtcl3, Atp5f1b, Sf3a2, Gh, Csnk2b, Cbx4, Pkm, Nbea, Dnm1, Pprc1, Ckb, Vtn, Rusc1, L1cam, Bms1, Plppr2, Sf3b4, Rps16-ps2, Rtn1, Clip3, Rpl8, Actn4,
Mdh2, Sez6l2, Rps14, Rpl41, Phgdh, Prkar1b

Down-regulated or lower (394):
1110038B12Rik, 1110065P20Rik, 2410004B18Rik, 2410006H16Rik, 2610524H06Rik, 2810037O22Rik, Abracl, Alad, Ampd2, Amz2, Anp32a, Ap3s1, Apex1, Arl3, Arl6ip5, Arln, Armcx2, Arpc3, Arxes2, Atp1b3, Atp5f1e, Atp5if1, Atp5me, Atp5mf, Atp5mj,
Atp5mk, Atp5pb, Atp5pf, Atp6v1c1, Atp6v1f, Atp6v1g1, Atraid, BC031181, BC094435, Bex2, Bhlhb9, Bloc1s2, Bod1, Brk1, Bud31, C78339, Cacybp, Cadm1, Calm1, Capza2, Cbx3, Ccl27al, Ccndbp1, Ccz1, Cdk4,
Cep20, Cetn3, Chchd1, Chchd2, Chchd6, Chmp4b, Chmp5, Chtop, Cisd1, Clasp2, Cmas, Cnbp, Cnih1, Cntd1, Coa3, Commd3, Cops9, Cox14, Cox19, Cox6b1, Cox6c, Cox7a2, Cox7a2l, Cox7c, Coxfa4,
Crlf2, Cst3, Cyb5a, Cyth2, D430019H16Rik, Dbi, Ddx3x, Dek, Dmac1, Dnaja1, Dpy30, Dvl1, Dynlt1a, Eef1b2, Eef1e1, Ehbp1, Eid1, Eif1, Eif3e, Eif4a2, Eif5, Elmod1, Elof1, Emc3, Emc6,
Emg1, Erh, Ero1a, F2r, Fabp5, Fam168b, Fam241b, Fam32a, Fkbp3, Fnbp1l, Ftl1, Fxyd6, Gabarapl1, Gas5, Gcsh, Cycs, Gm10221, Gm12191, Gm12481, Gm13363, Gm17750, GM19420, Gm19579, Gm2897, Gm3150,
Gm3373, Gm4596, Gm5526, Gm5643, Gm6402, Gnb1, Gng10, Gng2, Gpm6b, Gpx4, Gtf2a2, Gtf2h5, Guk1, H1f0, H2az1, H2az2, H2bc27, H3f3a, H3f5, Hax1, Hddc2, Higd2a, Hint1, Hmgb3, Hmgn1,
Hmgn2-ps1, Hmgn3, Hnrnpa0, Hnrnpa3, Hsbp1, Hspe1, Id2, Ier3ip1, Ifrd1, Imp3, Igfbpl1, Il2, Immp1l, Inpp5f, Itfg1, Jtb, Klhdc2, Klhl9, Lamtor1, Lamtor5, Lin7c, Lmo4, LOC100048552, LOC100504949, LOC630855,
Lsm14b, Lztr1, Fez1, Mageh1, Magoh, Map1lc3b, Mcrs1, Mcts1, Med10, Mettl9, Mff, Micos10, Mien1, Mob4, Morf4l1, Morf4l1-ps1, Mpc1, Pfn2, Mrpl12, Mrpl20, Mrpl43, Mrps16, Mrps17, Mrps18c, Mrps33,
Mrps6, Mt3, Psap, Naa38, Nae1, Nap1l5, Nckap1, Ndfip1, Ndrg2, Ndufa1, Ndufa2, Ndufa5, Ndufa6, Ndufa7, Ndufa8, Ndufb3, Ndufb4, Ndufb5, Ndufb6, Ndufb9, Ndufc1, Ndufc2, Ndufs6, Ndufv2, Nedd8,
Negr1, Nol4, Nop10, Npm1, Nrep, Nsfl1c, Nsg2, Nts, Oaz1-ps, Olig1, Oxct1, Pabpn1, Paip2, Pam16, Pantr1, Pcp4, Pdcd5, Pdcd6, Pea15a, Pfdn4, Pfdn6, Pgrmc1, Phpt1, Pin1, Pisd-ps1,
Pisd-ps3, Pkia, Polr2g, Polr2i, Polr2k, Polr2l, Polr2m, Pomp, Ppdpf, Prdx1, Prkar2b, Prnp, Prpsap1, Psma4, Psma5, Psma7, Psmc6, Psmd14, Ptges3, Ptma, Ptn, Qdpr, Rab11a, Rab33a, Rab5a,
Rac3, Ran, Rian, Rnf227, Romo1, Rpl15, Rpl17-ps10, Rpl22, Rpl22l1, Rpl31-ps12, Rpl34, Rpl35a, Rpl36a, Rpl36al, Rpl37rt, Rpl5, Rps12, Rps21, Rps27a, Rps27l, Rps7, Rtraf, Sar1b, Sarnp, Scg5, Sdf2,
Sdhaf4, Sec61g, Selenof, Selenoh, Selenok, Selenop, Selenow, Sem1, Set, Sf3b6, Sfr1, Sft2d1, Sh3bgrl, Shisa5, Skp1, Slc25a4, Slc30a9, Smarcd3, Smdt1, Smim48, Snca, Snhg8, Snrnp27, Snrpe, Snrpg,
Snu13, Sox11, Spcs1, Srp14, Srp19, Srsf3, Ss18l2, Ssna1, Ssr3, Stmn2, Stmn4, Stx7, Sub1, Suclg1, Sumo1, Sumo2, Supt4b, Svbp, Swi5, Syt16, Taf9-ps, Tbc1d16, Tbca, Tceal8, Tceal9,
Timm13, Timm8b, Tma7, Tmco1, Tmed2, Tmed9, Tmem126a, Tmem147, Tmem223, Tmem256, Tmem35a, Tmem50a, Tomm20, Tomm5, Tprg1l, Trappc2l, Trappc3, Trir, Tsg101, Tspan3, Tspan6, Ttr, Tusc3, Txn1, Uba2,
Ubald2, Ube2e1, Ube2e3, Uchl1, Uchl4, Uqcr11, Uqcrh, Vbp1, Vdac3, Vps35, Vti1b, Washc5, Wdr83os, Xist, Ypel3, Ywhaq, Zbtb18, Zranb2

Study: GSE8307
